Silenced gene: LBR
Species: Homo sapiens
Database: CM4AI KOLF21J CRISPRi Gene Perturbation Atlas, Harmonizome

Up-regulated genes (237):
A1CF, ABCC3, ACY3, AGBL4, ALDH3B1, ALOX15, ALOXE3, AMPD1, ANKS4B, APOBEC3H, ARL5C, ARMC12, ASB11, ATP11B, AZGP1, BFSP2, BTG4, C11orf91, C1orf105, C3orf80, CASP5, CCDC27, CCER2, CCNA2, CD79A,
CELF3, CEMP1, CEP295NL, CEP89, CFAP276, CFAP99, CFHR5, CLDN14, CLDN9, CNR2, COL23A1, CP, CPHXL, CPLX3, CRYGN, CRYZL2P-SEC16B, CSAG3, CUL7, CWH43, CYP2A6, CYP2D6, DBX1, DNAJB13, DOK2, DPAGT1,
DPP3, DRC1, DSG1, ECM1, EIF4A2, ELMOD3, EPHB3, ERAS, EVPL, FADS2, FAM187B, FAM221B, FAM246C, FAM3D, FAM90A1, FAM9C, FAT4, FBXO15, FIBIN, FMO1, FMO2, FMOD, FOSB, FYB1, GAD2,
GARIN4, GGN, GGTA1, GK3, GLIPR1, GLOD5, GOLGA8N, GPD1, GPR26, GPR50, GPR85, GRIK4, GRINA, HBA2, HOGA1, HOXB3, HPGDS, HTR1B, IHO1, IL12B, IL12RB1, INHBB, IQCE, IRAG2, ISG20,
ITK, KCNA1, KCNA7, KCNK3, KCNK9, KCTD4, KDM2A, KLHL38, KLK4, LAMP5, LCN1, LIPK, LMOD3, LRIT1, LRIT3, LRRC31, LRTM3, LURAP1L, LY6S, MAGI1, MBD2, MDGA1, MECP2, MILR1, MINDY4B,
MROH2A, MROH5, MRPL2, MS4A18, MUC17, NANOS2, NAP1L2, NAT16, NCOA3, NDRG1, NEUROD4, NHLRC4, NKD1, NR5A1, NRP2, NRXN1, NUP54, OR10A4, OVOL3, P2RY13, P2RY6, PFKFB2, PGA5, PGAM4, PGRMC1,
PHETA2, PHRF1, PLA2G4D, PLAAT2, PLEKHG7, PLIN1, PNMA5, PNMA6F, PODN, PPDPFL, PPP1R15B, PRB1, PRDM7, PRELP, PRSS36, PTPRB, RAB40AL, RAPGEF1, RGPD3, RGS11, RHEX, RLBP1, RNF113B, RNF38, RTL9,
S100A1, S100G, SAA4, SCGN, SIM1, SLC22A10, SLC22A11, SLC22A25, SLC25A32, SLC25A41, SLC39A12, SLC51B, SLC5A11, SOAT2, SPAM1, SQOR, ST6GALNAC1, STAT2, STMN4, SULT2A1, SYCP2, TCF20, TCF25, TCP11X2, TEX38,
TGM4, THEMIS, TLDC2, TMEM109, TMIGD1, TMPRSS12, TMPRSS13, TNFRSF17, TNFSF8, TOMM40, TOP1MT, TOPAZ1, TPPP3, TPTE, TRAF5, TRHR, TRIM55, TRIM6, TSGA13, TTC24, UBA7, UBR5, UCN, UPB1, UPK1A,
USH1G, VANGL2, VN1R1, VSTM1, WDTC1, WNT9B, ZBTB25, ZBTB8B, ZC3H8, ZFP69, ZG16, ZIC4
